# Arid2 (DataSet_11_318)

Organism: Mus musculus
Source: KnockTF
Method: differential expression after knockdown or knockout of a transcription factor or cofactor; direction is not given

Most changed genes, in the source's order (200):
Tmem215, Capn11, Skida1, Atp1a2, Prdm16, Rbp4, Gprasp2, Nrxn1, Hnf4a, Gcnt4, Fosb, Mtus2, Pcdh7, Zfp1004, Slitrk6, Airn, Alpi, Frzb, Pcdha12, Pcdha11, Rag2, Myog, Egr1, Elovl4, Hydin,
Etv4, Pi15, Pmp22, Col6a3, Pcdhb16, Slc22a3, Fsd2, Cryab, Slc47a1, Sncaip, Akap6, Fos, Klb, Rbm44, Slc45a3, Vldlr, Mlph, Speg, Nap1l3, Gna14, 4933406I18Rik, A930004D18Rik, Serpinb12, Siglec1, Pcdhb17,
Cnksr1, Slc2a10, Gm10790, 4930407I10Rik, Reno1, Nutm1, Prrg4, Ptgs2, Bbs7, Ednra, Skint3, Rnase12, Acox2, Cyp2a5, Stab2, Mir27a, Tubb3, Or10ad1, Gm17762, Gm7609, Npr2, Tdrkh, D030018L15Rik, Lhfp, Auts2,
Hao1, Nedd4, Slc15a2, P4ha2, Tspan7, Plcl1, Pcdhb19, Dct, Vash1, Dusp1, Ccl2, Mboat2, Anpep, Dcstamp, Myh3, Klra17, Nog, Eps8l1, Tns1, Obscn, Galnt14, Pde6c, Phldb2, Slc35g3, Trem2,
Jun, Kng2, Ccdc170, Lrrc17, Hhip, B4galnt3, Pcdhb5, Cdc42bpa, Diras2, Slc22a17, E330011O21Rik, Cpa3, Bmp2, Pcdhb20, Fbln2, Rhobtb3, Ifit3, Ccdc8, Gm128, Eps8l2, Styxl2, Hspa12a, Cyp2b9, Dtna, Irx2,
D630033O11Rik, Lmo1, Sntb1, Arhgap29, Adrb1, Srgap1, Treml1, Myl10, Fam217a, Pcdhb18, Trim2, Gprc5c, Atp2c2, Il33, Pbx3, Bicc1, Cobll1, Dll4, Klk8, Tnfrsf25, Scn2b, Aldh3a1, Ret, 2410018L13Rik, P2ry12,
Dner, Gm10684, Des, Col8a1, Lama5, Mrgpra2a, Alox15, Cgnl1, Pdgfrb, Glyat, Ddx4, Cx3cl1, Prok2, Alox8, Paqr5, Cth, Rgma, Fgfbp3, Pkdcc, Tsc22d1, Sdk1, Tm4sf1, Zfp345, Gas6, Rab4a,
Sgk2, Hmcn1, Ly6k, Tmem98, Lipg, B230206H07Rik, Dmrtb1, Kcng2, Gucy1b2, Trim72, Cygb, Upk1b, Slc5a5, Ccl28, Chit1, Fmn1, Plcd1, Mark1, D030025P21Rik, Gm11992, Cxcl9, Oaz3, Rgl3, Coxfa4l3, Stac2
